Organism: Homo sapiens
Source: Enrichr library RummaGEO DrugPerturbations 2025
Set type: genes differentially expressed after treatment with a drug or compound
Resource: https://rummageo.com/

Up-regulated or higher (556):
ZNF107, PLEKHM2, ANKRD40, KANSL1, NR4A2, DENND4C, TRAF1, TTLL8, NXF3, NR4A3, ITPR3, ARRDC3, MYH7, GCNT3, KDM3A, RELB, NCOA6, LGR5, BNIP5, CDPF1, RFFL, ZNF224, TGFA, RBM33, ZNF596,
CAPN2, FBXL15, IL24, SPPL3, ATG2A, NRP1, ENO2, DNAH2, TPRA1, HDAC9, NEURL4, DGKG, DUSP8, PHC2, TNFRSF10B, GPNMB, TRIM26, SLK, BIRC3, CD22, SSH1, LEKR1, SIGLEC9, SLC3A2, ACTL6B,
H2BC18, IL31RA, MT2A, PDE4C, TLE4, OR6B1, CORO2B, SOAT2, TEKT1, CDON, ZNF674, NFKBID, RAI14, UBASH3A, RARA, CYTH4, SH3PXD2A, FLCN, OPRK1, MXD1, SLC25A21, AHRR, HIVEP1, CXCL8, TSPAN5,
RNF111, VAT1, TOX3, ABCA9, PI4KB, FAM228B, ALDH1A3, CYSRT1, FNBP1, EXT1, NPAS2, FNIP1, GALNT5, EGR2, TNFRSF21, MAFG, NFKBIZ, CCNL1, GLYATL1, FAM13B, ZNF555, UBASH3B, OR2A42, ERCC6, KDM6B,
CTSW, ZSWIM8, CCNT1, LAMB3, BMF, CD68, SLC12A6, KLF10, SELENOP, PLAU, BCL10, PRTG, IL17RE, HAS3, CRACD, TSPYL2, KLF6, BCL6, FNDC7, CYP1A1, SNX9, TSC1, DUSP12, RSRC2, RFPL4A,
NR1D2, PROX1, CAMSAP2, CCDC92B, TRIM25, MEGF6, C1QTNF1, VIPR1, HMGXB3, PRKCA, AMDHD2, PLIN2, EGFR, NR5A2, CLIP4, CALCR, GAGE2E, GPR3, PHF24, WASHC2A, DOCK4, PLEKHA4, SPRY4, ZNF641, PLEKHO2,
ST3GAL5, GUCY2C, SETX, RAB3IL1, PPP1R27, CCL2, PER1, PCGF1, FOSL1, AMPD3, PODXL, CDCP1, NKIRAS1, ZSWIM4, ALOXE3, MARCHF4, CREBRF, RANGAP1, ZNF627, PPIF, ABLIM3, NEDD4, TRAF3, GNPDA1, NFKBIE,
GMNN, SMG5, MSANTD3, CDC25B, SLCO1B1, LIF, SLC6A19, NTN4, MEAK7, NEO1, CC2D1B, DNAH17, MAPK8IP2, TIE1, ITGAM, HECW2, ZXDC, ZMIZ2, RHOF, TIPARP, TMEM192, LIMK1, ZNF324, GOLGA7B, ZNF554,
NFKBIA, HIPK2, ITPRIP, SLC41A1, SLC13A3, FAM90A12, FEZ2, FAM193A, WBP2, AP5Z1, MYEOV, DLG5, NCOA3, RRAGC, FAM241B, WDR6, IL6R, ETS1, TTYH1, ETV5, UVRAG, ZC3H12A, UBN1, CMTM3, HMGA2,
EXOC3, SCAF8, SYNE1, IRF1, SLC25A15, FBXO48, KIAA0825, CCN3, BMERB1, KRT34, CPEB2, PDE2A, PRSS3, CLIP2, ZEB1, EGFL7, NT5E, NFIL3, ALDH3A1, EEIG1, RAP1GAP, IL4R, LAMC2, CSRNP1, IER3,
KIAA1549, IRAK2, PREX1, SDC4, MAP2K3, FAM227B, CXCL11, ZNF121, PCNX2, GPANK1, STAT5B, THAP8, CPT1A, TRIO, TGIF2, IBTK, E2F3, B3GNT5, MYT1, NAGLU, OTUD7B, NFKB2, RAB11FIP5, PHF23, C20orf203,
TNFAIP3, UGCG, INTS6, GABBR1, AP5S1, STRIP2, TXNRD1, CRISPLD2, RAB27B, NIPAL4, KDM6A, BHLHE41, PIP5K1A, SNTG2, GPBP1L1, STAB1, C1orf226, SH2B3, SPEM3, KIRREL1, ITGA2, GALNT10, LOXL2, SLC4A11, ITGA5,
CDCA7L, ZEB2, EREG, EPHB2, AADAC, SIPA1L2, CDKN2AIP, PRDM4, PIK3R5, PITPNM3, DCBLD2, ARL14, COLEC11, NPRL2, PI4K2A, IFFO1, ZSCAN10, PHF12, FAM110B, PECAM1, ZNF460, HMOX1, BEND3, NPHS1, CRAMP1,
TPRG1L, LILRB2, VDR, EGR1, STAT6, ETV3, EPC1, UTY, NAV2, FCGBP, SOCS3, OSGIN1, ZNF556, H4C15, ANPEP, RAPGEF1, ULK3, SYNJ2, FNBP4, NEURL1, KCNE4, LRRC37B, LPAR1, CLN8, PLEK2,
PLK3, NAV3, ANO9, MLLT6, PHC1, MUC5AC, N4BP3, ANGPTL4, UAP1L1, CYLD, FHL2, APOL4, KDM7A, KIAA1549L, CLCN7, SACK1G, ABCA1, MAG, NR1D1, POGK, TTC7B, ZNF79, FGF20, PPP1R15B, SERTAD2,
PPP1R18, ABR, SMURF1, TAC3, TNFRSF11A, CERS2, GNAI1, FXYD5, PLPP6, STX3, SPOCD1, PADI3, RLN3, LZTS3, LIMA1, ITPKC, ANKRD27, URB2, WASHC2C, CXCL10, ABCC2, FOXD1, TRIM38, CYBRD1, ZFP36,
SERPINA1, PPP1R15A, MOK, STRA6, SQSTM1, IFNL1, GDPGP1, ANKRD33B, NFKB1, LYST, AKAP12, PAQR5, STK35, SLC17A8, ASB2, SLC6A6, CEP135, ARHGEF11, ARID4B, FER1L6, CSF3, BMAL2, DUSP5, CSF1, ATXN7L2,
MUC17, TLK2, RUBCNL, OPTN, STK32B, ALOX15B, GALNT12, PALM2AKAP2, RNF169, MYC, EGR4, PI15, CLMP, ZNF114, MYH16, PTGER3, INPP4B, ARHGAP4, SYNE3, DYRK1A, KRTAP5-2, ZNF436, PRG2, TSC22D2, CLSTN1,
MAPK11, SMURF2, KLHL21, INSYN2B, FA2H, IL6, MAT2A, CARD14, NEURL3, RASAL2, ZC3H4, NID1, DUSP6, CCDC174, MAFF, KDM5B, IL21, ZNF778, EPPK1, EEA1, TEAD2, RICTOR, PARD6B, AFAP1L1, URGCP,
MIDEAS, GREM1, FOS, MFSD2A, FGR, SLC20A1, ATF3, JMJD1C, FOSB, DNAH5, PPTC7, CHRNA10, NTNG2, DSCAM, OTULINL, SERPINA6, HIVEP2, SPRED3, JMY, ANXA10, TRIML2, CELSR3, USP25, IFNGR2, ABL2,
TAF6L, DHX34, TMEM156, ACSM4, FMNL2, CYP1B1, HSDL1, MSANTD3-TMEFF1, SMAD3, FBXW10, OXTR, GARIN1B, SPRY2, ARHGEF28, SERTAD1, KMT2E, ITPRID2, LURAP1L, GEMIN5, ZBTB21, VEGFA, DDIT3, SQOR, C3orf38, PIRT,
C11orf68, BRD2, FRMD6, NR4A1, CYRIA, PLA2G4C, PCDHA3, BHLHE40, NDRG4, SPOCK1, LHX9, DNMBP, CILP, SRXN1, REL, GREB1L, OR51L1, SOX30, SAXO4, CREG2, IRGM, STC2, DOCK10, SLC6A13, DHDH,
TBC1D22B, OOSP4A, TNFRSF10A, LETM2, NOCT, ZNF317

Down-regulated or lower (671):
RPS25 MAPRE2 SLC29A4 L1CAM NFS1 SORBS3 RPL35A ERGIC1 PDE4D HNRNPK GHITM RTF1 PSMB6 ARF1 NDUFAF3 AHCY SULF2 CLCC1 MYO1B TOP2A RPL18 EPB41L2 DAB2 PSMD7 SLITRK6
SOX9 HNRNPU PRICKLE2 CCNB2 RPL3 RAB5C UBL4A GPC1 IPO8 ACTL6A TCP11L1 HLTF RPS26 TMED2 H2AZ1 OCA2 TUBB4B BDKRB2 FKBP3 ATP5MC1 GYS1 HNRNPR APMAP EPS8L2 KIRREL3
CELSR1 ANAPC11 ARRB2 UGDH PRR13 CPLX2 CSDE1 MED12 HOXB6 KRT80 CCNA2 PPARGC1A STPG2 WIPF1 FGA TUBB3 SHMT1 ITGB6 TSPAN13 CRIP2 YWHAG SSB RAB8A RBM4 SLC39A14
EFCAB14 GGCT HR EIF3I SEC22B XRCC6 LGR4 DPY19L1 AP2S1 MEGF9 TRIM6-TRIM34 DIRAS3 STAT3 SPAG5 RUVBL2 NUP93 SNRPA1 PKP4 GFRA1 FPGT-TNNI3K TIMP2 STK24 CBLN2 NDUFB5 TMCO1
ARL3 TMED9 ALDH3B1 FECH PDLIM5 PCSK9 DEGS2 ATP5MJ RPN2 EZR PPP1R3C BMAL1 PLXND1 PRPS1L1 CNN2 CHCHD2 GSTP1 FUBP1 TCTN3 RNF19A MRPL9 NPPC BCAM CREB3L2 ID3
DDOST SLC16A1 AVPR1A CCNB1 MYH10 PVRIG PLK1 ANTXR1 COX14 TUBB GLG1 SLC39A8 NUTF2 MMP24 GNG12 ISOC2 NCBP1 INHBB EIF3C KXD1 HNRNPM BCKDHA ARF3 TMEM14B PCNA
CDKN3 CNTN1 CAPZB PHKB GOLGA2 UNC13D DENND11 CHST3 ALDH1B1 DYNLT2B KIF18A CCDC80 PAPOLA COL5A2 ARL6IP1 KANK2 FANCD2 HMGCLL1 SLC9D1 ATP10A MAP7 POLD2 SLC1A7 NOLC1 CASTOR2
HADH SQLE LMNB2 OPA3 CYB5R3 HNRNPH1 GNPDA1 HEATR5A WDR1 ST6GAL2 MCCC2 ANKRD2 ISYNA1 SMOC1 C5 TAGLN2 ESYT2 SERPINH1 BUD23 TPM2 INTS6L RPL22L1 LIMCH1 RHPN2 BASP1
POLR2K NNMT ANXA3 MRPL13 RTL8C SERPINB1 TMEM97 SOX2 CALM2 CMIP TAGLN UBE2V1 LMO4 RAB10 IGFBP3 SNRPB CBX5 REEP4 PPP1CA EFEMP1 RPL6 ADD1 ADAM9 LARS1 SLC30A9
MCAM ALDH3A2 MATN2 PPHLN1 SNW1 ELOVL5 ACTN1 SMU1 PSMB5 IVNS1ABP CANX SEC23IP CSRP1 TK1 NEK2 SEC13 NACC2 BANK1 ANXA8L1 KIF3B APCDD1L HOMER2 CRYZ ECHS1 STK38
PALMD JUP NDUFA6 AP2B1 ACTN4 DOK4 CD81 SLC12A2 HNRNPC PPA1 COL4A1 MRPL3 CALM3 PGRMC2 PITRM1 CDC23 MALL BSG TSLIG3A ABLIM1 SRP54 FBN2 LRPAP1 PDE1C DHFR
TBC1D8B ARSK SMIM29 ANXA2 PTPRU IFT20 UBE2G1 PDE8A SUCLG2 ORC3 PSPH INSL4 TRAP1 SLC43A2 GALNT15 EXOSC5 SYNGR2 NFIA ANAPC5 PRR15 PTS PCM1 EDN1 EIF2S3 GIPC1
CCND3 SYNPO FLRT3 POTEF HIF1A MDH2 RUVBL1 DDB1 TIMMDC1 SAR1B PRPF31 PPA2 SCD5 TM4SF20 ETS2 HSPA14 TMEM141 IL9R BCAT2 NDUFB8 GOLPH3 TLCD2 NPNT PGK1 SLC39A10
PFKL ATP5PF IDI1 TUBA4A DMAC2 TPM4 CARD8 CALD1 YWHAB QDPR MYO5C EPB41L4A TFRC PEG10 PDE3A YME1L1 TIMM50 TKT DEPDC7 PIK3R2 FZR1 BMP4 NCALD DCAF11 TIGAR
MCM6 NONO KYAT3 MAFK C1QTNF6 PAPSS2 ATP5MC3 MTUS1 CYCS HP1BP3 RRM1 PDIA4 SLIRP PLOD2 EID1 AKR1C2 APOBEC3C PARD3 CDH10 PPP2R1A PON3 MUC3B MRPL18 MIPEP RBBP7
WWC1 ENO1 LAMP1 FGB SPDEF NCAPD2 KRT18 FBLN1 ANXA1 KHSRP UBFD1 TNFRSF8 TCF7L2 MRPS35 CLDN2 COPS5 TECR NXN KRT81 R3HDML PSMA7 MRTFA CXCL16 TGM2 USB1
CYP51A1 DNAJC12 B4GALT1 FLRT2 FDFT1 IFNW1 CALM1 ANKRD1 LITAF XRCC5 TM4SF4 NDUFC2 PGM2L1 ATP5PB PLCXD1 SND1 ALDH6A1 AK2 LRRC59 VWA5A LAS1L DCDC2 APOBEC3F CUEDC2 PRKCA
SYCP2 MLF2 PSME2 GMDS GSE1 SC5D MCM5 SUSD2 GPX2 NEURL1B ZSCAN18 JAK1 CS FDXR SLC2A3 EDEM2 CMC1 MYO1E APOH PSMD1 PNPT1 PLS3 TCIM PDE4B TGFB2
AGR2 TCAF1 CYP24A1 CAVIN1 RSL24D1 SPCS2 TBX18 TBCD TPI1 SKA2 CA9 RPS19 HMGCS1 CRIM1 NEDD9 KIF11 TUBA1B NDUFS6 FMNL1 IL15 GPRIN3 MPZL1 LGSN ADGRG2 NT5C2
TGFBI AKIP1 DCTPP1 MPEG1 C3AR1 SMIM44 SCARA3 EPAS1 FARSB AP2M1 KRT8 PCYOX1 HSP90B1 EIF4G2 COPS6 PPME1 ARHGEF18 DNAJB1 NLGN2 COL4A2 MISP EIF2B1 SEC24D PALLD HMGCR
MSH2 HLA-DMB NCOR2 AFAP1 CD24 G3BP2 RPS8 SMAD2 SOAT1 KCNJ16 DLGAP5 LACTB2 STMN1 TM7SF3 STOM COA3 HMGN2 ARPC5 KRT4 ALDH4A1 GNA15 NDUFB4 CASP1 FGFR3 HDAC1
GINS4 DNAJC8 FNBP1L MSN SNAP25 SFRP4 DPYSL3 HSBP1 ROCK2 TENT5A COL5A1 ARCN1 RPL26L1 UPK3B PDE10A OXA1L RPS27L PSMB3 RNF43 C10orf71 FKBP5 PABPC4 GSDME OAT CLU
SZRD1 API5 SEPTIN9 BCKDHB PARL NTRK3 TMBIM6 EIF5AL1 PROCR PHB1 JPT2 PRSS23 DEK YBX1 WEE2 LMAN2 TOP1 TAGLN3 ACTR2 AFAP1L2 CADM1 MARCOL SHCBP1 TMPRSS6 FGFR4
MAML3 NUSAP1 BAMBI GPR37 PSMD14 PTTG1 CHORDC1 SRP9 HMGB1 SAMD11 TAX1BP1 GABRA5 GRAMD1B RPS28 CRPPA DBN1 PCLAF TUBB4A PCDHA4 MLEC CASZ1 LLGL2 CDCA3 NRXN3 PDXK
TPM1 LOC102724428 YIF1B SERPINB10 SYAP1 MRPL40 PEX19 C11orf86 IL18 HEXIM1 MVD ZWINT SDC1 BAAT NANS TM2D2 CTNNB1 ATF5 C11orf98 ALDH18A1 PDHA1 CYP4F2 PHLDB2 ZBTB38 RNASEH2A
MAP2K6 ATP2B1 MED29 PRR11 CKB GLRX HDAC6 COX8A KIF20A HSPA2 GTF3C6 MCM4 CDH2 ACLY IFT81 SLC45A4 MCU LRATD2 NDUFS1 RHOU ACO1 MORC4 IARS2 BTN3A3 GANAB
TOMM5 DPP3 ERH PARP1 GRAMD1A RDX ATP5IF1 PBK PMEPA1 PNO1 PPP3CA IRF9 TMSB4X SERBP1 RPS9 ATP5F1A SEPTIN2 ERC2 DIO2 SCO1 DMPK

Gene list: GSE168797 1 V 6 CANNABIDIOL HUMAN
Study: GSE168797
